Organism: Homo sapiens
Source: Harmonizome dataset Tahoe Therapeutics Tahoe 100M Perturbation Atlas
Set type: drug perturbation
Association: gene-drug perturbation associations by differential expression of gene following drug perturbation
Measurement: gene expression by RNA-seq

Increased expression (100):
LMO7, LRCH1, DNAJC15, SMAD3, SPTBN1, EXT1, RUNX1, FNDC3B, HSP90B1, HSPA5, MGAT5, SQSTM1, CYP3A5, ITGA6, KYNU, DST, MSI2, EFNB2, HNRNPA2B1, MBNL2, SNTB1, CALR, FNIP2, ABHD2, SLC12A2,
CTBP2, DNAJC3, PADI1, TOX3, DSPP, SLC2A1, MLPH, TRIM2, GULP1, PRELID2, ATP2C2, KIAA1217, GMDS, CXCL8, MACC1, FNDC3A, TNFRSF10B, AFF1, SLK, AKAP13, HKDC1, ELOF1, GAREM1, SIPA1L2, EPS8,
EHF, ASPH, SCD, DUSP16, YAP1, MYO1E, SPAG9, MED13, RRBP1, MACF1, HIVEP2, MYH9, LAMB3, GFPT1, GBE1, USP9X, TMPRSS4, NEBL, CEMIP, ARHGAP26, RNF43, CANX, LURAP1L, ERN1, HNRNPU,
FHIP1A, LHFPL2, EPHB2, ENO1, PLOD2, PPP1R15A, SDC4, USP54, TC2N, SOD2, AFF4, TPR, PDZD8, ABLIM1, OGA, H1-0, HYOU1, GCLC, MAN1A1, ERRFI1, HCN1, RDH10, MUC13, HDAC4, PTPRJ

Decreased expression (100):
EGR1, LYZ, VCL, N4BP2L2, PHF3, NPSR1, STAT1, B2M, SP100, PLSCR2, RIGI, EPSTI1, XAF1, PLSCR1, ANXA2, TNS4, DDX60, DDX60L, IFIT3, BTBD9, TPT1, ZSWIM6, RPL7L1, MX1, TM4SF19,
PLA2G2A, RSAD2, MX2, POU2F2, TXNIP, RAB7A, IGFBP3, ACTG1, IFI6, C6orf132, HSP90AA1, ASH1L, NCKAP5, RPS6, ZNF609, PMP22, MCL1, ZDHHC20, PIAS1, PTMA, MAP7, RABGAP1L, ZMYND8, OARD1, NDRG1,
AHI1, C6orf62, INTS6, HSPH1, TM4SF1, OAS3, LAP3, NUFIP2, PATJ, GPATCH8, FBXO39, IFI27, TRIM25, MAP3K5, TRIM56, FOSL1, NSMCE2, ADAR, SLC20A2, GAPDH, STS, PAN3, ZNF207, AREG, CHST11,
LRRC8A, GRIN2B, THOC2, EIF1, PARP14, LPP, LDLRAD4, RAD51B, GOSR2, EPCAM, GOLGB1, RPS8, POLR2A, CCND3, OASL, TNPO3, SPIDR, PABPC1, OAS2, IFIT2, HSH2D, MAML2, LOC112694756, APOL6, IRF9

Set: Fusidic acid_COLO 205
Fusidic acid perturbation in COLO 205 cell line (Tahoe Therapeutics)
